CPC010 VCAP 24H-BRD-K51155404-10.0
Homo sapiens, Enrichr library LINCS L1000 Chem Pert

Set type: genes differentially expressed after treatment with a drug or compound
Resource: https://clue.io/

Up-regulated or higher (19):
ATP2B1, JPT2, CES2, CPOX, COL2A1, SPTAN1, CCL4, STK10, OXA1L, TBC1D31, H2BC8, BEX4, KCNH6, ABCF3, NOSIP, CYP2A7, ATP8A1, GPATCH8, GOLGA1

Down-regulated or lower (26):
- GPR65 (G protein-coupled receptor 65)
- TMEM267 (transmembrane protein 267)
- UBE3C (ubiquitin protein ligase E3C)
- KSR1 (kinase suppressor of ras 1)
- TUBB6 (tubulin beta 6 class V)
- KRTAP9-9 (keratin associated protein 9-9)
- CLCNKB (chloride voltage-gated channel Kb)
- SNHG20 (small nucleolar RNA host gene 20)
- COMT (catechol-O-methyltransferase)
- HHLA1 (HHLA1 neighbor of OC90)
- P3H2 (prolyl 3-hydroxylase 2)
- NR0B2 (nuclear receptor subfamily 0 group B member 2)
- ETV5 (ETS variant transcription factor 5)
- NFX1 (nuclear transcription factor, X-box binding 1)
- PLCE1 (phospholipase C epsilon 1)
- BRAP (BRCA1 associated protein)
- AKAP9 (A-kinase anchoring protein 9)
- DSN1 (DSN1 component of MIS12 kinetochore complex)
- PAX4 (paired box 4)
- NR0B1 (nuclear receptor subfamily 0 group B member 1)
- COCH (cochlin)
- DOCK6 (dedicator of cytokinesis 6)
- ASGR1 (asialoglycoprotein receptor 1)
- BTF3P11 (basic transcription factor 3 pseudogene 11)
- CHRNA5 (cholinergic receptor nicotinic alpha 5 subunit)
- CRBN (cereblon)
